Epilepsy C0014544 human GSE7486 sample 417
Homo sapiens, Enrichr library Disease Perturbations from GEO

Study: GSE7486
Set type: genes differentially expressed in disease samples or models against controls
Resource: http://www.ncbi.nlm.nih.gov/geo/

Up-regulated or higher (199):
RPL17, CD37, ANXA6, MALAT1, MSRB1, RPS23, MIF, DCAF6, IER3, EEF2, SOD1, CYP1B1, HSPA8, PTDSS1, GPR183, HNRNPA3, LDHA, TUBB4B, TIFA, SNRPG, FCER2, CKS2, LAPTM5, IGLV1-36, GPI,
EEF1A1P9, MT-ND2, SETP4, RAP1A, RPS15A, RPL39, PKM, SLC2A5, MT-CO2, LOC100131564, MT-ND3, EOLA1, RPL34, RPS24, MLIP, NEAT1, SEC61A1, CHCHD2, FTL, TFRC, DUSP2, RPL21, IGKV4-1, XIST, LY86,
MT-ND4, BEX3, HERPUD1, IL2RG, LOC100133583, SRGN, HLA-DQB1, IGHV1-69, HSP90AB1, TUBB3, HILPDA, PPIB, CFL1, RPS14P3, RGS2, UQCRH, BSG, IGHA2, SGK1, CYB5R2, YWHAE, ZNHIT3, RPS2, TLR10, RPL27,
PDIA6, RASA1, LOC100507328, HSPB1, EIF5A, PRR13, RPL35, IGHG2, TMED2, SSR1, TUBB2B, RNASEK, TNFSF4, GAPDH, LY75, RARS1, PPIF, HSPA5, IGLJ3, RPS18, IGHV3-23, RPL13A, RPL26, RPN2, UAP1,
TMPRSS3, TUBB2A, LTA, FCMR, HLA-DMB, LOC652493, EEF1A1, MZB1, SYNGR2, DDX1, IGKV1OR2-108, RPLP0, IFNGR1, DAD1, RPL32, MT-CO1, TPT1, ENO1, NCF2, NSMCE3, DANCR, ABRACL, CCL22, IGHG1, RPS21,
CDC42, TMEM123, CD58, TPI1, GOLGA8B, TSTD1, RPL23A, WARS1, UGCG, GSDME, SSR3, RPL27A, H3-3B, H4C3, RPL8, IGKC, BCL2A1, IGKV1-5, PPP1CB, IGLV2-23, PMAIP1, ENO2, SEC61B, SLC47A1, GTSF1,
RPS7, CCL4, STAG3, ZNG1A, EGR2, BASP1, CTSC, IGKV1D-8, NDUFB5, MS4A1, P4HB, PIGR, HSP90B1, TXNDC5, IARS1, FKBP11, PPIA, CHCHD10, NDUFA1, IGLV2-11, PTPRO, CHST2, ARF4, RPLP0P6, IGKV3D-15,
CANX, PIM2, RPS29, NUCLEOLIN, MT-ATP6, AKR1A1, CCDC167, IGHV4-59, TIGIT, HLA-J, CCR7, TYW3, B2M, SAT1, ACTB, IGK, NAMPT, PGAM1, NIBAN1, EIF2S3, TMA7, RYBP, CRELD2, ADM

Down-regulated or lower (401):
IFITM1, SLC25A5, RPLP2, ARHGEF6, C12orf57, RAB9A, PAX5, HLA-DRB1, RPL18AP3, C16orf54, MAN2B1, EIF3L, EIF1AY, AP3S1, PSME1, NOB1, IFI35, NDUFA11, SWAP70, PCBP1, EIF3K, MYL12A, CETN3, NT5C3A, CHI3L2,
PPIL3, NAE1, PSMA6, GABARAP, IGLL3P, H3P6, HMGN2, XRCC6, VIM, LOC100133862, STK24, ECH1, PTMA, NOP53, EPS15, IPCEF1, DPM1, RPS27L, MAGOH, ATP5PO, JCHAIN, RPS8, RPL22L1, SNHG29, LOC728613,
UXT, CHMP4A, FABP5, FRG1, MTHFD2, DYNLT1, OAS1, CARD16, SGMS1, ECHS1, NCOA4, PLAC8, STAT1, DYNC1I2, NDUFA12, SLC25A6, PSME2, LYSMD2, CD38, DUT, LPCAT1, SSB, KTN1, ISG20, ATP1B1,
IRF7, RPS5, RPS25, ADD3, TUBA4A, RPL4, GMFG, GPR160, NCAPG, ADA, SHOC2, TUBA1C, SNRPF, EIF2A, CORO1A, CTSH, PLEK, RRM2, SPCS1, PFN1, PTENP1, UHRF1, RPL36, IFIT1, COX7A2L,
CALM2, LBR, SRSF9, PABPC4, CD63, MFAP1, UBA52, MRPL53, NUP37, SNRPD3, H2AC6, BTN3A2, HERC5, TUBA1B, ZNHIT1, HEY1, EXOSC9, MAGED1, ARL6IP1, SNHG6, STAP1, HMGN3, COX8A, YWHAB, CDK1,
CRYZ, CDKN2C, INSIG1, TYMS, HNRNPA1, RAP1B, UQCRFS1, IFI16, PLSCR1, RPL26L1, PABPC3, HINT1, CT45A1, TRMT5, APOBEC3B, GLUL, LOC100287927, SUMO2, SNX3, H1-2, PALM2AKAP2, NDUFB3, BLOC1S2, MGST3, EVI2A,
AFF1, KPNA2, QARS, KIFAP3, UFD1, SLIRP, RPL36AL, ADSL, ACAT2, KYAT3, HLA-E, SNRPD2, ETS1, TRIM22, RCSD1, COX5A, PTEN, ANP32B, HAT1, HMMR, HLA-DPA1, ARPC2, RBX1, WIPF1, IFITM2,
FCRLA, MACROD2, RAD51AP1, TMSB10, NDUFA13, FDPS, SH3BGRL, GSTP1, ANXA4, UBE2L6, CLIC1, CCNG1, ARPC3, CXCR4, ANKRD27, IFITM3, SUMO3, MX1, MSMO1, ATP5MG, LOC728825, IKZF2, ISCU, BHLHE22, CHSY1,
PSMG2, LTA4H, BLNK, RAC2, EEF1B2, SMN2, MRPS28, LOC100505937, OST4, RILPL2, CS, CHCHD1, HMGB2, ATP5MJ, PSMC6, SEM1, CDV3, C1QBP, YWHAZ, UBE2C, HNRNPA2B1, RACGAP1, UBL5, CHMP5, NDUFS2,
IFI44L, PSMB4, CCT8, BTLA, NME7, ETFA, TRMT112, RPL18, YWHAQ, LITAF, PDLIM1, LAP3, UCP2, HLTF, H2BC12L, FDFT1, CENPK, MRFAP1, CBX3, HLA-DRB5, EIF3E, ATP5F1C, HSPE1, PSMA1, SAMSN1,
DARS1, PSMB6, COX5B, P2RY8, ATP5MC3, ME2, CDC123, RPL5, TOMM6, OAS3, HLA-G, TALDO1, HADHA, ODC1, COX7A2, FTH1P5, GSTM1, CPSF3, INTS13, RFC4, RRM1, RNF149, LSM7, DUSP22, UQCR10,
CT45A3, ZFAS1, ARMCX6, SMIM26, POU2AF1, IGHV2-70, EVI2B, PPA1, DTX3L, MARCKSL1, RPL15, IGL, NMI, TBCA, BOLA2, HAUS1, MYD88, TUBB, SRP14, MMADHC, PTMAP5, RSRC2, RPL30, ISG15, SLC38A2,
UQCRB, SNHG17, NHP2, LOC100510495, RNASE6, RPL36A, SLBP, MRPL10, NDUFA3, SH3KBP1, RTRAF, MAPK6, NSA2, GSTO1, BIRC6, SMIM14, PSMD10, POMP, MYL6, LUZP6, NAP1L1, TAP1, NDUFS6, TMEM14B, DDX60,
HIBCH, PSMB10, EFR3A, POLR2J, TIMM10, TOMM7, UBE2E1, YWHAG, H2AC19, ERAP2, HSP90AA1, MCM6, IRF9, NPC2, EIF3H, DDIT4, FLVCR1-DT, RPL35A, METAP1, RPL31, NELFE, TUBA1A, GUCY1B1, GLRX, HMGN4,
DBI, NDUFV2, POLR2G, CASP1, H2BC12, OAS2, ROMO1, IGHV4-31, S100A4, RPS4Y1, PFDN5, ANXA2, UBA2, FAU, ATP5MC2, SUB1, GSTM2, IFIT3, CMPK2, GBE1, PSMA4, CYFIP2, PRDX5, EIF3G, ATIC,
MKNK2, ADAR, CYAT1, MZT2A, ATF4, RGS1, H2AZ1, SET, HMGN1, RPL7L1, TUBB6, IFI44, TARS1, SMC4, IMPDH2, PSMB9, CD48, NACA, EEF1D, TCL1A, EPB41L4A-AS1, SCP2, LSM6, RAC1, TXNL4A,
ITM2C
